# CRCGN009_HEPG2_24H:P14

Organism: Homo sapiens
Source: Harmonizome dataset Carcinogenome Chemical Perturbation Carcinogenicity Signatures
Set type: small molecule perturbation
Association: gene-small molecule perturbation associations by differential expression of gene following small molecule perturbation
Measurement: gene expression by L1000 assay

spironolactone 10.32 um perturbation at 24 h in HEPG2 (Carcinogenome)

Increased expression (45):
- ABCC5 (ATP binding cassette subfamily C member 5)
- KCNK1 (potassium two pore domain channel subfamily K member 1)
- TATDN2 (TatD DNase domain containing 2)
- GPER1 (G protein-coupled estrogen receptor 1)
- SLC75A1 (solute carrier family 75 member 1)
- CLPX (caseinolytic mitochondrial matrix peptidase chaperone subunit X)
- TIAM1 (TIAM Rac1 associated GEF 1)
- TIMP2 (TIMP metallopeptidase inhibitor 2)
- NUDT9 (nudix hydrolase 9)
- RPP38 (ribonuclease P/MRP subunit p38)
- CHMP6 (charged multivesicular body protein 6)
- CBR3 (carbonyl reductase 3)
- STIMATE (STIM activating enhancer)
- EVL (Enah/Vasp-like)
- CCNA1 (cyclin A1)
- HLA-DMA (major histocompatibility complex, class II, DM alpha)
- SYNE2 (spectrin repeat containing nuclear envelope protein 2)
- BACE2 (beta-secretase 2)
- CASP2 (caspase 2)
- CYCS (cytochrome c, somatic)
- CXCL2 (C-X-C motif chemokine ligand 2)
- PPARG (peroxisome proliferator activated receptor gamma)
- RELB (RELB proto-oncogene, NF-kB subunit)
- P4HTM (prolyl 4-hydroxylase, transmembrane)
- HOXA10 (homeobox A10)
- TMEM50A (transmembrane protein 50A)
- H2BC12 (H2B clustered histone 12)
- ANKRD10 (ankyrin repeat domain 10)
- RXYLT1 (ribitol xylosyltransferase 1)
- TAC4 (tachykinin precursor 4)
- KIF20A (kinesin family member 20A)
- HERC6 (HECT and RLD domain containing E3 ubiquitin protein ligase family member 6)
- HDGFL3 (HDGF like 3)
- AGL (amylo-alpha-1,6-glucosidase and 4-alpha-glucanotransferase)
- EIF2S3 (eukaryotic translation initiation factor 2 subunit gamma)
- PHKA1 (phosphorylase kinase regulatory subunit alpha 1)
- CDPF1 (cysteine rich DPF motif domain containing 1)
- SQOR (sulfide quinone oxidoreductase)
- CCDC92 (coiled-coil domain containing 92)
- ZDHHC6 (zDHHC palmitoyltransferase 6)
- GALNT10 (polypeptide N-acetylgalactosaminyltransferase 10)
- ADAM10 (ADAM metallopeptidase domain 10)
- CDC45 (cell division cycle 45)
- PLSCR1 (phospholipid scramblase 1)
- TP53 (tumor protein p53)

Decreased expression (35):
PCNA, CCNB2, LDHD, TARBP1, CASP7, OXA1L, MRPS2, HERPUD1, NT5DC2, DHRS7, PLK1, DNAJA3, PPP2R3C, ZNF586, ISOC1, CDKN1B, ADI1, NVL, HACD3, FIS1, PCCB, NRIP1, MAVS, EGF, TM9SF3,
SNX5, MYL9, HSD17B11, TLCD3A, LCMT1, OSGEPL1, KNTC1, DKK3, PREB, PANK2
